# CPC012 SKB 24H-BRD-K62169556-10.0

Organism: Homo sapiens
Source: Enrichr library LINCS L1000 Chem Pert
Set type: genes differentially expressed after treatment with a drug or compound
Resource: https://clue.io/

Up-regulated or higher (45):
ACOT7, ACOX1, ADCY2, AKAP10, ANXA11, APOOL, ASGR1, BRAP, CACYBP, CASP6, CBLL1, CCND1, CCNE2, CDHR1, CORIN, CREBL2, CROCC, CRY2, CYP1A2, DCAF10, DNAJB1, DYRK2, EGF, EPN2, FRS3,
FRZB, KIT, MAP2K2, MEIS3P1, MISP, MLEC, MT1G, MTCL1, MTMR7, NBR1, NFX1, PPP2R5D, PTK2B, PTPRF, RPA2, SIRT3, SYNGR3, THAP11, TPM1, TUBB6

Down-regulated or lower (37):
- ZNHIT2 (zinc finger HIT-type containing 2)
- ZNF79 (zinc finger protein 79)
- RETREG2 (reticulophagy regulator family member 2)
- DPM3 (dolichyl-phosphate mannosyltransferase subunit 3, regulatory)
- SOX11 (SRY-box transcription factor 11)
- NPHS2 (NPHS2 stomatin family member, podocin)
- ERC2-IT1 (ERC2 intronic transcript 1)
- CASP10 (caspase 10)
- NPHS1 (NPHS1 adhesion molecule, nephrin)
- GM2A (ganglioside GM2 activator)
- ARL6IP1 (ARL6 interacting reticulophagy regulator 1)
- SMYD3 (SET and MYND domain containing 3)
- PLEKHH3 (pleckstrin homology, MyTH4 and FERM domain containing H3)
- CD7 (CD7 molecule)
- PLXNA1 (plexin A1)
- ZZEF1 (zinc finger ZZ-type and EF-hand domain containing 1)
- KLHL20 (kelch like family member 20)
- HTR3A (5-hydroxytryptamine receptor 3A)
- AURKA (aurora kinase A)
- MYDGF (myeloid derived growth factor)
- BCLAF1 (BCL2 associated transcription factor 1)
- TESK1 (testis associated actin remodelling kinase 1)
- ZNF783 (zinc finger protein 783)
- ITGB5 (integrin subunit beta 5)
- ZNHIT3 (zinc finger HIT-type containing 3)
- ZSCAN16 (zinc finger and SCAN domain containing 16)
- ZSCAN12 (zinc finger and SCAN domain containing 12)
- GLP2R (glucagon like peptide 2 receptor)
- PIN1 (peptidylprolyl cis/trans isomerase, NIMA-interacting 1)
- ZNHIT6 (zinc finger HIT-type containing 6)
- FRMPD4 (FERM and PDZ domain containing 4)
- ZNF787 (zinc finger protein 787)
- TCF12 (transcription factor 12)
- NALF2 (NALCN channel auxiliary factor 2)
- HAVCR1 (hepatitis A virus cellular receptor 1)
- EIF2B3 (eukaryotic translation initiation factor 2B subunit gamma)
- ZYX (zyxin)
